CPC006 CL34 6H-BRD-K66792149-11.1
Homo sapiens, Enrichr library LINCS L1000 Chem Pert

Set type: genes differentially expressed after treatment with a drug or compound
Resource: https://clue.io/

Up-regulated or higher (88):
AAGAB, ACO2, ACOX1, ACSL5, AFM, AHCYL2, AKAP13, AMIGO2, AMZ2, AP1M2, APIP, APOOL, ARFRP1, ARHGAP25, ARMC9, ASGR2, ATAD2, ATF7IP, ATP2B3, ATP9B, BBS4, BCAT2, BCLAF1, BHMT2, BMP2K,
BMP3, BRAP, C6orf62, CALM1, CALU, CCL19, CD3G, CDH17, CDH4, CDKN1C, CENPN, CEP104, CEP135, CHD4, CHRNG, CNOT3, CNOT8, CRADD, CSN1S1, CTBP2, DIAPH1, DNPH1, DYRK1B, EIF1AX, EPCAM,
EPS8, FCGR2C, FZD10, GATA3, HSD17B14, IFNA2, IL17RC, ITGB3, KHSRP, KIF20A, KLHL23, KNOP1, KRT10, KRT5, LHX1, LINC00472, NOX4, NPAS1, NPBWR2, NR0B1, NR2F6, NRG1, PGRMC1, PMP22, PMPCA,
PNLIPRP2, PPP1R16B, PRRC2C, PSMA7, PTK2B, RARB, RASGRF1, RTN3, SEC61A2, SNTB2, ST3GAL6, ZNF10, ZNF148

Down-regulated or lower (83):
- ABHD17A (abhydrolase domain containing 17A, depalmitoylase)
- ACSF2 (acyl-CoA synthetase family member 2)
- ADGRG1 (adhesion G protein-coupled receptor G1)
- AGRN (agrin)
- AKR1C3 (aldo-keto reductase family 1 member C3)
- ALX3 (ALX homeobox 3)
- ANKRD12 (ankyrin repeat domain 12)
- AP2B1 (adaptor related protein complex 2 subunit beta 1)
- APBA1 (amyloid beta precursor protein binding family A member 1)
- ARIH1 (ariadne RBR E3 ubiquitin protein ligase 1)
- ATXN2L (ataxin 2 like)
- BLMH (bleomycin hydrolase)
- BMP10 (bone morphogenetic protein 10)
- BTD (biotinidase)
- C1orf35 (chromosome 1 open reading frame 35)
- CADM1 (cell adhesion molecule 1)
- CBR3 (carbonyl reductase 3)
- CCP110 (centriolar coiled-coil protein 110)
- CDC25B (cell division cycle 25B)
- CHERP (calcium homeostasis endoplasmic reticulum protein)
- CNMD (chondromodulin)
- COL4A3 (collagen type IV alpha 3 chain)
- CRK (CRK proto-oncogene, adaptor protein)
- CRTAP (cartilage associated protein)
- CXCR4 (C-X-C motif chemokine receptor 4)
- CYP51A1 (cytochrome P450 family 51 subfamily A member 1)
- DAG1 (dystroglycan 1)
- DMWD (DM1 locus, WD repeat containing)
- DNAH17 (dynein axonemal heavy chain 17)
- DNM1L (dynamin 1L)
- DNMT1 (DNA methyltransferase 1)
- DOCK9 (dedicator of cytokinesis 9)
- DPF2 (double PHD fingers 2)
- ECD (ecdysoneless cell cycle regulator)
- ELAVL1 (ELAV like RNA binding protein 1)
- ELF4 (E74 like ETS transcription factor 4)
- EPOR (erythropoietin receptor)
- EPRS1 (glutamyl-prolyl-tRNA synthetase 1)
- FAT1 (FAT atypical cadherin 1)
- FXYD7 (FXYD domain containing ion transport regulator 7)
- GALE (UDP-galactose-4-epimerase)
- GDF10 (growth differentiation factor 10)
- GINS3 (GINS complex subunit 3)
- GRIA4 (glutamate ionotropic receptor AMPA type subunit 4)
- HNRNPL (heterogeneous nuclear ribonucleoprotein L)
- ISYNA1 (inositol-3-phosphate synthase 1)
- JADE2 (jade family PHD finger 2)
- KEAP1 (kelch like ECH associated protein 1)
- KLHL9 (kelch like family member 9)
- LDHC (lactate dehydrogenase C)
- LGR5 (leucine rich repeat containing G protein-coupled receptor 5)
- MAP3K4 (mitogen-activated protein kinase kinase kinase 4)
- MGRN1 (mahogunin ring finger 1)
- MRPL15 (mitochondrial ribosomal protein L15)
- MRPS2 (mitochondrial ribosomal protein S2)
- MTMR1 (myotubularin related protein 1)
- NQO2 (N-ribosyldihydronicotinamide:quinone dehydrogenase 2)
- NSDHL (NAD(P) dependent 3-beta-hydroxysteroid dehydrogenase NSDHL)
- NUBP2 (NUBP iron-sulfur cluster assembly factor 2, cytosolic)
- OR1D2 (olfactory receptor family 1 subfamily D member 2)
- OXA1L (OXA1L mitochondrial inner membrane insertase)
- PLSCR2 (phospholipid scramblase 2)
- PLXNA1 (plexin A1)
- PPP2R5D (protein phosphatase 2 regulatory subunit B'delta)
- PRPF4 (pre-mRNA splicing tri-snRNP complex factor PRPF4)
- PTN (pleiotrophin)
- RAB31 (RAB31, member RAS oncogene family)
- RAI14 (retinoic acid induced 14)
- RPA2 (replication protein A2)
- RPL18 (ribosomal protein L18)
- RPP38 (ribonuclease P/MRP subunit p38)
- SLC35F2 (solute carrier family 35 member F2)
- SNX11 (sorting nexin 11)
- SOX11 (SRY-box transcription factor 11)
- ST7 (suppression of tumorigenicity 7)
- TALDO1 (transaldolase 1)
- TANC2 (tetratricopeptide repeat, ankyrin repeat and coiled-coil containing 2)
- TIMM9 (translocase of inner mitochondrial membrane 9)
- TMEM8B (transmembrane protein 8B)
- UBE3C (ubiquitin protein ligase E3C)
- USP22 (ubiquitin specific peptidase 22)
- WNT6 (Wnt family member 6)
- ZRSR2 (zinc finger CCCH-type, RNA binding motif and serine/arginine rich 2)
